Organism: Homo sapiens
Source: Harmonizome dataset NIBR DRUG-seq U2OS MoA Box Gene Expression Profiles
Set type: drug perturbation
Association: gene-drug perturbation associations by differential expression of gene following drug perturbation
Measurement: gene expression by RNA-seq

Increased expression (4):
CYP24A1, DDIT4, SNX8, RNF181

Gene set: AA-07-FZ97_0.1uM
Dose=0.1uM, Calcitriol, CYP27B1 metabolite targeting VDR, CYP27B1 (Novartis, 5280453)
Link: https://pubchem.ncbi.nlm.nih.gov/compound/5280453
